AB-17-WP43_1uM
Homo sapiens, Harmonizome dataset NIBR DRUG-seq U2OS MoA Box Gene Expression Profiles

Dose=1uM, Loperamide, mu-Opioid Agonists targeting OPRM1 (Novartis, 3955)

Link: https://pubchem.ncbi.nlm.nih.gov/compound/3955
Set type: drug perturbation
Association: gene-drug perturbation associations by differential expression of gene following drug perturbation
Measurement: gene expression by RNA-seq

Increased expression (50):
- KRT8 (keratin 8)
- KRT17 (keratin 17)
- MVP (major vault protein)
- RPS15 (ribosomal protein S15)
- NDUFA9 (NADH:ubiquinone oxidoreductase subunit A9)
- CTSD (cathepsin D)
- C12orf57 (chromosome 12 open reading frame 57)
- KEAP1 (kelch like ECH associated protein 1)
- FKBP1A (FKBP prolyl isomerase 1A)
- BCAR1 (BCAR1 scaffold protein, Cas family member)
- HSPB1 (heat shock protein family B (small) member 1)
- RABAC1 (Rab acceptor 1)
- RPL37A (ribosomal protein L37a)
- LSM7 (LSM7 homolog, U6 small nuclear RNA and mRNA degradation associated)
- NPLOC4 (NPL4 homolog, ubiquitin recognition factor)
- LGALS1 (galectin 1)
- TECR (trans-2,3-enoyl-CoA reductase)
- TPM2 (tropomyosin 2)
- UBE2C (ubiquitin conjugating enzyme E2 C)
- VPS28 (VPS28 subunit of ESCRT-I)
- TIMM17B (translocase of inner mitochondrial membrane 17B)
- NDUFB10 (NADH:ubiquinone oxidoreductase subunit B10)
- HSD17B10 (hydroxysteroid 17-beta dehydrogenase 10)
- TNNI3 (troponin I3, cardiac type)
- MRPL30 (mitochondrial ribosomal protein L30)
- MAP2K2 (mitogen-activated protein kinase kinase 2)
- PHPT1 (phosphohistidine phosphatase 1)
- EEF1A2 (eukaryotic translation elongation factor 1 alpha 2)
- COX8A (cytochrome c oxidase subunit 8A)
- PPDPF (pancreatic progenitor cell differentiation and proliferation factor)
- RPL18 (ribosomal protein L18)
- SNRNP200 (small nuclear ribonucleoprotein U5 subunit 200)
- POLR2E (RNA polymerase II, I and III subunit E)
- LMNA (lamin A/C)
- KIF22 (kinesin family member 22)
- CCT7 (chaperonin containing TCP1 subunit 7)
- SH3GLB2 (SH3 domain containing GRB2 like, endophilin B2)
- RPS27 (ribosomal protein S27)
- ASPSCR1 (ASPSCR1 tether for SLC2A4, UBX domain containing)
- MMP9 (matrix metallopeptidase 9)
- IMPDH2 (inosine monophosphate dehydrogenase 2)
- S100A3 (S100 calcium binding protein A3)
- EIF5AL1 (eukaryotic translation initiation factor 5A like 1)
- ASB6 (ankyrin repeat and SOCS box containing 6)
- CPTP (ceramide-1-phosphate transfer protein)
- FAAP20 (FA core complex associated protein 20)
- PTRHD1 (peptidyl-tRNA hydrolase domain containing 1)
- TIMP1 (TIMP metallopeptidase inhibitor 1)
- CLPTM1 (CLPTM1 regulator of GABA type A receptor forward trafficking)
- HMGA1 (high mobility group AT-hook 1)

Decreased expression (206):
COX6C, PDF, PCLO, IMMT, EIF5, RPS27A, MCMBP, FTH1, SARAF, LIN7C, RPS6KB1, CEP55, ZNF263, CSTF3, ACTG1, CKS1B, DDX5, SALL2, EIF3M, YBX3, ATF3, CCNQ, TSPAN3, LIN9, ERN1,
SYCP2, PPP2CB, RPL4, CMAS, IKBKB, TAF9, RSL24D1, RPS4X, TPT1, RPL9, MORF4L1, HNRNPF, ABCD3, TCEAL8, TRMT5, ASAP1, MRPS23, TMEM167B, UBE2E3, NOB1, HNRNPC, MORF4L2, SEC13, RHOA, BAG2,
RPS8, RPS3A, DTD1, RAN, AGPS, MSL3, UAP1, COTL1, BLOC1S5, CHCHD1, INTS2, DUSP12, DIMT1, UBE2V2, NBEAL1, WHR1, ILF2, PYURF, ITGAE, GOPC, RPS23, ARF6, CHAF1B, GPR39, RPL17-C18orf32,
PSMD9, PEBP1, UBQLN1, RPS20, EVA1A, DERL2, FRMD6, TUBB6, RPL26, COPS9, CYCS, ERH, ARLN, ATP6V0E1, FHL2, GLRX, DCAF12, CTNNA1, VDAC1, PGK1, CYB5A, TUT4, EXT1, LEPROTL1, GTF3A,
PSMB1, MAGEB2, EMSY, SLC20A1, TIMM23, SLC16A1, MCFD2, DHX36, LRRC37B, ATP5F1B, YRDC, RPS12, YWHAG, NSD2, CLNS1A, RPL7, HAT1, POLR3E, PTS, PTGES3, TOMM5, MAGEA1, GUF1, LANCL2, TRAK1,
RIOX1, TIMM8A, CALD1, TMSB10, TCP1, ADAM9, STMN1, TCP11L1, MRPL15, PSMD14, PSMD13, LIN28A, WRNIP1, IER5, DGAT2, TARDBP, SLBP, MRPL9, PSMG2, KATNAL1, YIPF6, HINT1, CAMSAP2, MBD1, SRSF3,
SNRPC, SKP1, COPS2, MCM3, CNOT2, ST6GALNAC5, TRIAP1, NXT1, N4BP2L2, BUB3, AKR1B1, METTL4, TRMT6, HPS1, EIF4G2, HP1BP3, RIMKLB, WWTR1, TRIP12, SMC4, TCTN3, SGCB, ADIPOR1, METTL17, TFG,
MANF, MRFAP1, AQR, RPL12, LDHA, SNRPG, GPR87, SLTM, UBR7, CCZ1B, ZMPSTE24, RAB5IF, RP9, TRAF3, PPA1, C1orf52, POLDIP2, FBXO9, POLR2D, MED12, PFN2, INO80C, EIF2B2, BOLA3, INTS14,
NOVA1, TMEM219, SSRP1, DNAAF2, RAB27A, TRIM37
